LJP008 HA1E 24H-PD-0325901-0.04
Homo sapiens, Enrichr library LINCS L1000 Chem Pert

Set type: genes differentially expressed after treatment with a drug or compound
Resource: https://clue.io/

Up-regulated or higher (64):
- BIRC3 (baculoviral IAP repeat containing 3)
- TCN1 (transcobalamin 1)
- BAMBI (BMP and activin membrane bound inhibitor)
- CXCL8 (C-X-C motif chemokine ligand 8)
- HERPUD1 (homocysteine inducible ER protein with ubiquitin like domain 1)
- CEACAM6 (CEA cell adhesion molecule 6)
- AKAP12 (A-kinase anchoring protein 12)
- MMP12 (matrix metallopeptidase 12)
- COL5A1 (collagen type V alpha 1 chain)
- CDH11 (cadherin 11)
- TCIM (transcriptional and immune response regulator)
- GNAQ (G protein subunit alpha q)
- ADD3 (adducin 3)
- SLC39A8 (solute carrier family 39 member 8)
- CFLAR (CASP8 and FADD like apoptosis regulator)
- TNFSF10 (TNF superfamily member 10)
- ICAM1 (intercellular adhesion molecule 1)
- ANK3 (ankyrin 3)
- PON2 (paraoxonase 2)
- IFI27 (interferon alpha inducible protein 27)
- EIF5A (eukaryotic translation initiation factor 5A)
- JAG1 (jagged canonical Notch ligand 1)
- NEBL (nebulette)
- DDX3Y (DEAD-box helicase 3 Y-linked)
- FLNA (filamin A)
- LAMP3 (lysosome associated membrane protein 3)
- TNFAIP2 (TNF alpha induced protein 2)
- PDZK1IP1 (PDZK1 interacting protein 1)
- TAP1 (transporter 1, ATP binding cassette subfamily B member)
- FLRT3 (fibronectin leucine rich transmembrane protein 3)
- COL1A1 (collagen type I alpha 1 chain)
- IFITM1 (interferon induced transmembrane protein 1)
- NNMT (nicotinamide N-methyltransferase)
- CSF2RB (colony stimulating factor 2 receptor subunit beta)
- SEMA5A (semaphorin 5A)
- DNAJB6 (DnaJ heat shock protein family (Hsp40) member B6)
- IRF9 (interferon regulatory factor 9)
- IL1R1 (interleukin 1 receptor type 1)
- SCGB1D2 (secretoglobin family 1D member 2)
- SOD2 (superoxide dismutase 2)
- IFI44L (interferon induced protein 44 like)
- TNFAIP6 (TNF alpha induced protein 6)
- RPS4Y1 (ribosomal protein S4 Y-linked 1)
- SLCO1B3 (solute carrier organic anion transporter family member 1B3)
- TRIM22 (tripartite motif containing 22)
- SYBU (syntabulin)
- STAT1 (signal transducer and activator of transcription 1)
- IL32 (interleukin 32)
- HMGCS2 (3-hydroxy-3-methylglutaryl-CoA synthase 2)
- COL5A2 (collagen type V alpha 2 chain)
- HSPA2 (heat shock protein family A (Hsp70) member 2)
- HBB (hemoglobin subunit beta)
- TPD52L1 (TPD52 like 1)
- DDX21 (DExD-box helicase 21)
- ISG15 (ISG15 ubiquitin like modifier)
- MX1 (MX dynamin like GTPase 1)
- EDN1 (endothelin 1)
- NFATC3 (nuclear factor of activated T cells 3)
- DDIT4 (DNA damage inducible transcript 4)
- GBP1 (guanylate binding protein 1)
- TUBB2A (tubulin beta 2A class IIa)
- XAF1 (XIAP associated factor 1)
- RAB2A (RAB2A, member RAS oncogene family)
- CST3 (cystatin C)

Down-regulated or lower (34):
AKR1C3 AKR7A2 BEX1 CAMK2N1 CHGB CHN2 CLGN DPYD DUSP6 EEF2 EGR1 EGR2 ELK3 GEM GUSBP11 HES1 HMGA2 IGL IL13RA2 LITAF MDFIC NELL2 NETO2 NIBAN1 PCP4
PFN2 PROM1 PRSS2 PTPRC SCG5 SFRP1 SLC16A3 STC1 SYNM
